Organism: Homo sapiens
Source: Harmonizome dataset LINCS L1000 CMAP CRISPR Knockout Consensus Signatures
Set type: gene perturbation
Association: gene-gene associations by differential expression of gene A following perturbation of gene B
Measurement: gene expression by L1000 assay

Increased expression (249):
CXCL13, SERPINA1, MME, BCL2A1, CXCL9, LTF, POU2AF1, LY75, PSAP, CTSB, BIRC3, MT1G, RPS4Y1, UCHL1, PCP4, MMP7, SLC4A1, ISG20, SNHG32, PRAME, MAGEA3, MT1F, PGD, CDKN1A, DDR2,
ACP3, PLOD2, CXCL10, SAT1, CCL5, IL2RG, GCH1, QPCT, S100A12, PLAAT4, KLK2, MMP12, TM4SF4, NEAT1, CSGALNACT1, MT2A, GULP1, CXCL11, WASHC4, MSMB, S100A10, RAD23B, GABARAPL1, DHDDS, ITK,
CST7, NPY, IL7R, MT1X, REG1A, RELB, ODC1, CHST2, ALAS2, ZNF185, NPC2, CCR7, RPL14, CYP1B1, MT1H, TFPI2, MT1HL1, OAT, CXCL5, KLK3, LCP1, TNFRSF10B, POU4F1, KCNJ16, HOXB7,
CD3D, IFT20, PDLIM4, IGLL1, CCL19, IKBKE, PSMB9, CSTA, XPO7, G6PD, AHSP, TGIF1, TUBB2A, HSPB1, MAL, ATOX1, CD96, ASNS, GZMK, SNAP25, C1orf54, TFEC, CD19, POLR1D, RSRP1,
CCL20, NFKBIE, KYNU, DAXX, OLFM4, CD9, FGF13, SH3TC1, ZNHIT1, PHLDA2, TNFAIP8, ADAMDEC1, ERAP2, IGFBP2, CYBB, RAB29, TAP1, PHF11, LEF1, PYGB, STOM, ATF3, F5, EIF2S3, SPINT2,
ICOS, GM2A, TESC, MMP9, GPI, MS4A1, MICALL1, TRAF4, SLC25A37, ACSL1, UXS1, PAGE4, CXCL2, CHAC1, PLCB1, PLA2G2D, SULT1C2, GNPTAB, USP15, SORD, PLAUR, PTGDS, MAGEA4, ARPP19, IL15,
CYP27B1, LTB, TNC, NOP53, MICA, CALB1, BUD31, RPS26, TNFAIP3, DGKA, DMTF1, COX7A2L, PIM2, RAB13, LAMC2, PFKP, IGBP1, RPS27L, HMGA1, SDC4, TFDP2, GPR137B, APOL1, HOXB6, EDEM1,
CD79B, IRF1, JUP, BTF3P11, ITGAV, HMOX1, DRC9, PLBD1, RPS5, FHIT, COCH, CROCCP2, PITX3, CRYBG1, CD79A, RGS10, FLNA, TCL1A, DMXL2, CD81, HSPA8, FKBP11, VAMP5, ALDOB, CD3E,
SOCS1, IFNG, LINC00623, VNN1, AMDHD2, KLRB1, APOBEC3G, DDOST, GADD45A, FXYD2, SLC2A5, RIPK2, PLTP, CD2, CD38, LPIN1, PSME1, FYB1, SPOCK1, IDO1, BTG1, PIP5K1A, SERPINB2, SIAH2, CETN2,
SH3YL1, TWF1, FLRT3, RPL11, IL15RA, YBX3, TPD52L1, GLRX, PSMB8, TENT5C, VEGFA, ATP1B3, HGF, UFD1, RCAN1, APOL2, NCKAP1L, SMPDL3A, NT5E, DEFB1, OFD1, PFDN5, RPL29, LSR

Decreased expression (248):
STK10, MEF2C, SPRY1, RHOBTB3, ADGRF5, CRABP2, OLFM1, CPE, SERPINF1, ELN, TIMP3, RNASE1, SCGB2A2, MAP7, FRZB, SCGB1D2, PDZD2, CNN3, REEP1, MARCKS, SUB1, SFRP4, SELENOP, HIP1, TMSB15A,
IFIT1, CTNND1, ITM2A, RTN2, PDGFD, MX1, EXPH5, DLK1, ADCY9, ADORA2B, TSPAN12, PTPRN2, FXYD6, TCTA, TAGLN, MGLL, RAB8A, FABP4, NPTX2, A2M, RET, PCDH17, MELK, SEPTIN10, FRS2,
RAPGEF5, TTN, MBL2, PCSK6, CYP2J2, CXCL14, TSPAN13, XIC, NFATC3, CEACAM6, CELF2, NDNF, SPON1, PELI1, CLIC5, COLEC12, AZGP1, MYH11, FMO2, PEG3, SPARCL1, SEC14L1, PTN, GUSBP3, CLCA1,
YEATS4, EMP2, KAZN, PPP1R3C, CD300A, HMGCS2, DACH1, GAS1, FBN1, WASL, RGS5, TPM4, CLEC3B, AGPAT5, SLC2A10, OLFML2A, SMC1A, CASP10, MB, MMP2, PKP2, TICAM1, DKK2, TCF4, CDS1,
LYPLA1, SLC39A8, ARMCX2, CDH11, CADM1, TMED5, CHD9, HLA-DQA1, FCGRT, SCGB2A1, SNAI2, RCAN2, ABHD6, SLC26A2, LDB2, PDGFRL, GPC3, CX3CR1, ZBTB20, USP7, RASIP1, FTO, SPIN1, NID1, XYLT1,
TPD52, PDLIM3, ST6GALNAC5, CD93, PAPSS2, SNX7, GUCY1B1, TMEM45A, ABCA8, RNPS1, LAMP5, TGFBI, DUSP1, BEX3, PBK, DPYSL2, TMEM204, SIPA1L1, C1orf56, HOXD1, PTPN13, CGA, COMP, SDC2, KLHL41,
PRMT2IP, YWHAH, CLEC2B, LRRC15, HMGCS1, SCGB1A1, PLXDC1, THAP11, GNAQ, CDH5, SPRY2, SPTBN1, HPGD, KCTD12, LGALS1, GNE, TWIST1, CALD1, PMP22, ADH1B, SOWAHC, LAPTM5, NLGN4X, TRIM36, HYOU1,
OAS3, ASPN, RAD51AP1, MUC16, HS3ST1, TSPAN7, LYVE1, TRIP13, PDGFRA, ARAP3, PJA2, ENOPH1, MN1, PIEZO2, PPP2R5E, DCN, IFI44L, ATP8B1, CCN2, HNRNPA3, PCOLCE, FAR2, PCF11, CBX1, PBX1,
CHP2, ITPRID2, CAVIN1, H2AZ2, AGAP1, IFI27, CALCRL, GOLPH3, UGDH, HSPA9, ADI1, ANXA9, VIPR1, RPS6KA5, TNNI2, IGFBP4, BTBD3, SPRY4, SPINK4, CILP, LGALS13, TRIB2, C1QA, SLC39A6, C1QB,
ZNF395, PXDN, CYP2B6, TYROBP, PRR5L, RPA3, NAA15, MFAP4, ACTA1, FAM107A, ARHGEF12, AHCYL2, TMCC1, SOX11, AEBP1, THY1, NR1D2, RDX, IRAK1, PDLIM5, DHCR24, AURKB, PRKAR1A

Gene set: PGF
placental growth factor. This gene encodes a growth factor found in placenta which is homologous to vascular endothelial growth factor. Alternatively spliced transcripts encoding different isoforms have been found for this gene.[provided by RefSeq, Jun 2011] (NCBI Entrez Gene Database, 5228)
Link: https://ncbi.nlm.nih.gov/gene/5228
